Organism: Homo sapiens
Source: Harmonizome dataset LINCS L1000 CMAP Chemical Perturbation Consensus Signatures
Set type: small molecule perturbation
Association: gene-small molecule associations by differential expression of gene following small molecule perturbation
Measurement: gene expression by L1000 assay

Increased expression (213):
SCCPDH, MTNR1A, SERTAD3, VPS53, ATXN1, GRIK4, RIMBP2, IL21R, RFTN1, SFTPB, ETFA, CDKN2B, HTRA2, NEDD9, DOK4, MBL1P, GUCY2C, SFTPA2, GNRH1, AGMAT, IL15, IL32, COPS5, GTF2F2, CUL3,
FAM30A, STK25, MAVS, IFI44, TIE1, HOXC13, LGALS14, DAG1, FBXO22, MYCT1, ELOC, EEF1A2, VGLL3, PSG4, FBRS, CDX2, HMHB1, PREP, ULBP1, MRPL33, EBI3, BST2, MAB21L2, DDC, TSLIG3A,
ITGB3, FSTL3, MRPL34, FOXD2, SLC4A1AP, OAS3, CAVIN2, FEZ2, EXOSC1, PSME2, SOCS7, MMRN1, PSORS1C1, MINDY2, CMAHP, IQSEC3, BAX, SNAP25, PCDHA5, ROBO4, ANXA6, PLA2G4C, AOPEP, NDUFA10, PSMD1,
CACNB3, CCL22, PFDN6, ACADL, MYH6, ITPKC, ATP2A2, PTPN21, PDGFB, TBX6, BDH1, CD80, PYY2, SLC9D1, DEPDC1B, PDS5A, GGPS1, LMCD1, SMARCAL1, CSE1L, TGM2, IHH, ACOT8, CCDC28B, HSD3B1,
DDX1, CEP85, JCAD, KIF1C, SH3PXD2A, EIF5B, RDH8, HRH2, PRDM9, TNNT2, SLC66A3, CEP162, POLR1D, FLRT2, ALLC, PIEZO2, MRPS28, FBXW2, TMEM140, MINDY3, HOXB7, SAC3D1, RFX2, MYOZ2, FYCO1,
STMN3, HIGD2A, AICDA, LILRB3, FOXN3, DNPEP, GBF1, SDHAP1, ONECUT2, SLAMF1, RPS10, UQCRC1, CXCL9, KLHL1, POFUT1, BMPR2, GBP1, TNFSF4, MX2, RGS9, UROS, TPX2, CCNA1, LAMP3, MED4,
FAM50A, STAT1, SLC39A8, HS1BP3, RRAS, PRRG1, PSMD8, GPRC5C, GUCY1A2, IZUMO4, HABP4, SDHB, TMEM131L, UCN, TRIAP1, ANK1, MATN1, OSR2, USP48, TUBA8, LGALS3BP, NFE2L1, DBH, CYP1A1, PPA1,
GALNT2, NPY6RP, NBN, ERF, WRN, LTA, REEP1, NEFM, ACKR2, ZNRF4, E2F8, IL22RA1, ITGB8, CUEDC2, MZB1, VWA8, LRRC32, F7, SYNPO, HMGCL, DMAC2, IMMT, SCNN1D, NOAZFP, IQSEC1,
KPNB1, DTYMK, EPAS1, APAF1, ARID4B, SCN3B, CDKN2A, PDE6G, BAK1, TCP11L1, ECH1, MTUS1, SDHA

Decreased expression (260):
ADGRA3 MSRA RPL37 WWOX ENOSF1 DENND2D PRSS16 SOCS6 RPS11 CADPS2 IFNB1 OLIG2 FRAS1 NMU FAM90A1 KRT15 CYP4F3 B3GAT1 ZER1 RFPL3 FHIT SFI1 KRT32 SLC14A1 CLEC5A
S100A6 COLGALT2 PGLYRP1 OR7A17 GPR132 PTN FAM149A ARG2 DGKG GFAP USP2 EGLN1 SLC4A4 KCNJ16 TXNRD3 TNMD ZNF280A GPRC5D SH3GL2 TREML2 GPR162 PRAME PRR13 KRT13 SIDT1
FCGBP PLBD1 DPY19L1P1 LSAMP PLPPR1 ATP8B4 STC1 RAB27A LTF ARHGEF4 GRIN2B FCGRT CLCA4 QSOX1 EFS NCAN ACO1 ANKMY2 CCDC71 F3 ATP4B RHPN1-AS1 CCT6B CEACAM8 IFNA4
ZNF287 ANGPTL2 KRT5 ANXA10 CFD WTAP ZNF74 STK32B ZNF507 ZNF835 ELK4 PVT1 NDRG2 MAPK10 PARP8 PAX4 TMEM63A RAB36 EEF1A1 PAK6 LMF1 TRAPPC9 ZBTB16 S100A8 MS4A3
ROPN1B ADGRL3 OLFM4 S100A4 S100A12 ZNF204P PHLDA1 TRMT2B FARP1 TP63 USP14 LPAR2 KLF2 GCLC COL4A6 LGMN ALB DEFA4 LILRB5 SH3BGRL IRX4 FAM184A AQP3 C1orf21 CPED1
P3H2 NPL GMEB1 ELANE GPR37 TMPRSS11E ADD2 MAGI2 CACNA1A SFRP1 B4GALT5 IPO13 KCNJ10 IGFBP1 NFYC PDE9A SERPINB2 MMP8 SYNM ZDHHC4 SYNDIG1 ZNF629 LDHB BPI SLC16A7
ZNF91 LAIR1 RFPL2 MIR9-1HG CSNK1E GABBR1 CDH22 ZNF671 NKX2-2 TMEM248 ARSB PRTN3 PCDHGA9 DCLK2 CA4 METTL9 RAB33A KCNJ6 KIF5C CUL9 IFT56 DCT GABRB1 MAD2L1BP CCDC177
ZNF136 TBP TRIB2 PITPNC1 TRAPPC14 VPS9D1 ITIH2 ALX3 SLC16A6 ELK3 CLBA1 POM121L9P RNASEL FLRT1 NLRP3 CBLIF MAPK1 TMEM134 GMCL1 ADNP2 CENPBD2P TSGA10 RNF138 CDCP1 LITAF
PYHIN1 EPCAM UBE2E3 FCMR MMP16 BANP RNF216 OR2B6 COLEC10 HRK ILF3 HOXD13 EREG SLC26A10P AZU1 CSN1S1 CYLC2 PROM1 NMB ZNF107 CST7 SLC13A3 PLEKHB1 DPEP2 GLB1L2
ADAMTS3 USP29 FUT9 CITED1 KCNMB1 HBB B3GALT5 CFL1 DTNA BUD23 MFSD1 NRN1 GPD1 TGFA SATB1 IFNA10 TLR1 ITGA2 KYAT1 ZNF117 PCCA GAN OPHN1 NFE2 ST8SIA1
PTGS2 RASL10A VEGFA FGFR3 PYROXD1 AMFR METTL8 PDE8B SETBP1 CWH43

Set: BRD-K69387464
